Gene list: C1QBP
Species: Homo sapiens
Database: Harmonizome dataset LINCS L1000 CMAP CRISPR Knockout Consensus Signatures
Description: complement component 1, q subcomponent binding protein. The human complement subcomponent C1q associates with C1r and C1s in order to yield the first component of the serum complement system. The protein encoded by this gene is known to bind to the globular heads of C1q molecules and inhibit C1 activation. This protein has also been identified as the p32 subunit of pre-mRNA splicing factor SF2, as well as a hyaluronic acid-binding protein. [provided by RefSeq, Jul 2008] (NCBI Entrez Gene Database, 708)
Link: https://ncbi.nlm.nih.gov/gene/708
Set type: gene perturbation
Association: gene-gene associations by differential expression of gene A following perturbation of gene B
Measurement: gene expression by L1000 assay

Increased expression (250):
ADIRF, HSPA1A, CHAC1, MAP7, AREG, PLAAT3, GPRC5A, TACSTD2, SLPI, DEFB1, SLC31A2, RGCC, KLK10, CA2, TPD52L1, PERP, CYP4B1, CXCL9, IFI27, CSTA, SPINT2, CCN2, TXLNA, RND3, EIF2S3,
SERPINB5, ASNS, GULP1, POU2AF1, SGK1, TRIM29, ZBED2, KRT14, ESRP1, VAMP8, HSPA6, CEACAM6, BHLHE41, GREM1, GALNT3, SPINT1, TFPI2, LUM, ADAMTS1, KRT7, ISG20, DCN, THBS2, SCNN1A, MALL,
CLDN7, AQP3, CXCL10, KRT6B, RCAN1, INHBA, CD55, DYNLL1, SCGB2A1, CDKN1A, FIS1, SLC6A14, KRT17, DNAJB9, CEL, SPRED2, CA12, EHF, NNMT, MYO1B, ECM1, FA2H, KRT19, RRS1, CYB5R2,
LXN, ZDHHC11, CLIC5, TFRC, CXCL13, HERPUD1, TAP1, LCN2, KLK7, TGFA, NPEPL1, AOPEP, GCH1, HSPH1, LPAR1, FOLR1, CXCL11, MZB1, BIK, SPRR3, IFIT3, PSCA, EMP1, KRT16, EGR1,
MX1, FXYD3, MXRA5, COBL, DSP, DOCK9, TMEM243, DDX3X, SLC39A8, CCNA2, SLC30A1, HMOX1, BLNK, LAMC2, KLK6, SIK1, EZR, LAMB3, SFRP4, LIMCH1, CYB5A, S100P, TRIM22, SOX4, SCGB2A2,
CD79A, NEBL, LOC105375355, SCGB1D2, EHD3, RHCG, DDX21, EPS8L2, GAB2, S100A14, KRT15, GPNMB, WWC1, STAT1, RETREG1, CRYAB, MET, KRT6A, RFTN1, SERPINB1, UCP2, RAPGEF5, KLK5, SEL1L3, SH3YL1,
C1QB, G0S2, RGS4, SLC1A1, KDM6A, COXFA4L2, PTER, KRT13, CDH1, TIPARP, CTTN, ALDH3B1, RAB25, TXN, RHOD, SPRR1A, OSBPL3, ACP5, HBB, CKS2, FYN, BEX4, JUP, PLS3, EPCAM,
TIMP3, CLCA4, ALCAM, C3orf52, TSPAN1, MMP11, IFIT1, ATF3, ISG15, OSTF1, PER2, MBD2, LAMP3, DNAJB1, STC1, MCL1, PODXL, PPL, CTSV, KRT5, WARS1, CLTB, AMOTL2, THBD, IVNS1ABP,
SCPEP1, MSLN, MNDA, RPS27L, JCHAIN, NADSYN1, PSMF1, TFF1, RIN2, CST1, ELOVL1, ARPP19, MBOAT7, MFAP3L, MYRF, HSPB1, IL1B, KIAA0040, ADM, PRSS3, ECHDC3, TSPAN13, LBH, SAMD9, RIPK4,
C1orf116, KRT18, IRS1, IDO1, RSAD2, RTCA, SEMA3B, BAG1, CD40, GSR, NT5E, SLC38A1, BBOX1, POLDIP2, ARAP2, PLPP2, DNAJA1, GADD45A, CHMP5, PPFIBP2, SYNE3, SPRR2B, NEAT1, AIM2, HACD2

Decreased expression (250):
BMP4, DLK1, DES, RNPS1, BCHE, DMD, RPS4Y1, PCP4, FBXO11, FABP7, CPVL, EIF1AY, GPM6A, DEFA5, RTN2, LGALS1, NES, MYBPC1, TMEM158, HS2ST1, SORBS1, PDLIM3, SNAP25, FHL1, REEP1,
IQGAP2, SRPX, MTTP, FABP1, APOB, IGFBP1, MPPED2, SMARCA1, AKR7A2, ALDH1A2, PLOD2, PRUNE2, PKIA, NIBAN1, AK4, KDM5D, EPAS1, CADPS2, KCNMB1, TKTL1, MB, SUB1, FXYD6, OLFM1, PIPOX,
TIMM22, SERPIND1, CAMKK2, CCL20, ACTA1, SRC, NUDT9, LGR5, CROCCP2, H2AZ1, CEP15, ENC1, KIF20A, CNR1, SMTN, SLC47A1, CA3, AFP, GSTT1, FMO5, DDX3Y, WWTR1, NIPSNAP2, TXNIP, CADM1,
RERE, NANOG, TMEM38B, ACAT2, HMGB2, EFHC2, ADGRL3, CNN1, POGLUT2, MEIS2, DCXR, TRMT5, NPTX2, COL21A1, NID1, COQ8A, DEK, IL13RA2, SYNM, CLU, BIRC5, DNMT3B, ERAP2, AHSG, NME4,
NELL2, SEMA4C, DENND2B, ZBTB18, NUSAP1, ADCY2, FBXO5, EFNB2, SLN, NOVA1, SERPINA7, MTMR11, PROM1, APOA2, GGA1, KCND3, APOC3, TCEAL2, SLC2A4RG, DMBT1, NUCKS1, CDH2, MGP, PRKCA, SOAT1,
PLP1, ACTG2, PEG3, CDC25B, KLHL41, SPAG16, CD36, CTSK, NDP, CHN2, A2M, C1orf115, TMSB15A, DEFA6, MYOT, YEATS4, PTPRZ1, MCTP1, SRRM2, CYP27A1, NTS, COL4A6, SFRP1, COL4A5, BNIP3,
MMRN1, FAM169A, SULT2A1, IL33, PCOLCE2, SALL2, TSPAN7, TNC, ADAM22, SMPX, CYP1B1, TTN, LYVE1, PID1, ATP1A2, ITIH2, ACOX2, APOM, NUDT11, AQP9, CKM, UGT2A3, ACSL4, CYP3A4, MSX1,
AZGP1, LRIG1, TUBA1A, TIMP4, HS3ST3A1, APOC2, PSRC1, APOD, COCH, RAD51AP1, CSRP3, REG3A, MYL2, NCAM1, GSTA4, SLC25A11, SLC6A8, DZIP1, ST3GAL6, CDO1, DIRAS3, NDRG3, ENO2, SUSD5, TCEAL1,
SEPTIN9, NAP1L3, AURKB, LTF, GPR183, RNASEH2B, ACKR1, AKR1B10, ACP3, TRAPPC11, C1QTNF3, MLEC, ARRB2, CA9, PAH, ARL6IP1, AKR1B1, DPYSL3, RGS20, RPS5, NR2F1, DCHS1, TMEM106C, CDKN1B, AMPD1,
USP13, IGF2BP3, ENO3, NMT2, DIO2, SNCA, CD302, RPS6KC1, PGAP1, CLCA1, STK10, ATP8B4, TPM3, FGR, TNIK, FOXF1, MYH2, ODAM, TGFBI, SPRY1, DEXI, SLC16A1, ADGRE1, PDZRN4, GLB1L2
